Gene list: Pseudomonas aeruginosa_mouse_corneal epithelial cells_GSE41147_microbe:296
Species: Mus musculus
Database: Enrichr library Microbe Perturbations from GEO
Study: GSE41147
Set type: genes differentially expressed after infection
Resource: http://www.ncbi.nlm.nih.gov/geo/

Up-regulated or higher (368):
Rgma, Rn18s, Cdkn1a, Ppp1r14b, BC100530, Ly6d, Uck2, Idi1, Clic1, Cav1, Klk10, Vdr, Ikbke, Ifi205, Cxcl1, Ecm1, Ggta1, Gch1, Tagln2, Plau, Ralb, Dll1, S100a14, Rhou, Saa1,
Tgif1, Sult2b1, Arf5, Mgat4b, Ccdc86, Smad3, Top1, Slc2a1, Plet1, Tnfaip2, Fabp5, Ifngr1, Lmna, Lcn2, Ifit3, Gadd45g, Timp1, Relb, Rin1, Cops8, Tlcd3a, Amigo3, Xist, Icam1, Dnajb9,
Arpc1b, BC117090, Sox9, Stat3, Ddx21, Rsad2, B3galt5, Tmem125, Usp18, Tmigd1, Synpo, Ptgs1, Myd88, Ltb4r1, Pmp22, Mmp13, Etv3, Tfrc, Gmppb, Serpina3g, Ptp4a1, Msantd3, Rps3a1, Prl2c3, Mmp10,
Cryba4, Dhx15, Tmprss11g, Gm4832, Anxa1, Arl4c, Prokr2, Cdh1, Gsn, Pak1, Tjp2, Eif6, Septin9, Sprr2f, Cebpb, Ceacam1, Chi3l1, Stfa2, Rab11a, Ly6c1, Socs3, Plek2, Itpripl2, Eno1, Pa2g4,
Nat8l, Nop56, Krt17, Gjb4, Ptges, S100a7a, Notch1, Ctps1, Atp2b1, Phf10, Kti12, Adora2b, Tnfrsf12a, Xdh, Lce3b, Clec2d, Sfn, Sprr1a, Serpina3n, Sprr2d, Odc1, Snai3, Il1a, Slc2a6, Rab5if,
Stx11, Mars1, Zfp143, Eef1e1, Ercc1, Hspd1, Zfp263, Trex1, Ttc39a, Itpk1, mt-Atp6, Rnf4, Bcl3, Marcks, Tnfrsf21, Ptpn1, Gm5477, Slfn2, Hspa8, Elovl1, Ppp4r1, Zfp326, Epha2, Ddx3x, Ppp1r18,
Phgdh, Tnfrsf11b, Rell1, Itgb6, Tpbg, Shroom3, S100a8, 3110040M04Rik, Rab8b, Herpud1, Sphk1, Cxcl2, Parp12, Glyat, Atf4, Flnb, Nrarp, Rps6, Rnf114, Adam28, Cldn1, Lce3a, Oas2, Sh3bp2, Ier3,
Otud5, Stom, Sh2d5, Ier5l, Nars1, Ripk3, Grhl3, Mfsd2a, Ifi202b, Slc26a4, Urah, Ifitm3, Cldn12, Cldn7, Pdlim7, Zdhhc13, Ext1, Stat2, Arf6, Aldh1a3, Tex30, Mrpl52, Dnaaf10, Utp4, Degs1,
Cd44, Cldn17, Crct1, Cdsn, Nppb, Slc39a10, Lamb3, Pthlh, Ppp1cb, Lamc2, St13, Lxn, Tmed2, Sdcbp2, Krt14, Fcmr, Dusp7, Irgm2, Phlda3, Spcs1, Thap4, Nus1, Pxdc1, Rack1, Ippk,
mt-Co2, Mir17hg, Uap1, Hs3st1, Il13ra1, Aldh18a1, Sdhd, Tnfaip3, Sprr2g, BC005537, Timm8a1, Eif5, S100a16, Gm5069, Sqstm1, Serpinb2, Tgfb1, Iffo2, Krt90, Fscn1, Eif2ak2, H3f5, Pglyrp4, Nipal1, Map4k4,
Rab31, Hcar2, Akr1b8, Mt1, Vapa, Plscr1, Lce3c, Sprr2h, Bmp3, Far1, Alas1, Sap30, Sfr1, Prnp, Angptl4, Tjp1, Mogs, Atf5, Rel, Irf9, Sprr1b, Naa25, S100a9, Il36b, Slc5a1,
Tuba1a, Itga6, Igtp, Helz2, Rps6ka4, Nupr1, Tnfrsf1a, Bcl2l15, Shisa5, Hspa1b, Sprr2e, Tubb6, Lrrc8d, Pebp1, Pls3, Id1, Cxcl16, Septin11, Spink5, H2-T5, Pigz, S100a10, Hs6st1, Irgm1, Npy,
Klk8, Pgam1, Sbno2, Zc3h12a, H3c13, Slc39a6, Il24, Slpi, Prl2c4, Txn1, Eno1b, Eps8, Krt16, Gm5941, Dmkn, Fgfbp1, Avpi1, Klf7, Tpst2, Serpinb1a, Ppif, Mthfd2, Csta3, Ghitm, Eif4ebp1,
Krt6a, Asns, Nfkb1, Mat2a, H2az1, Ca13, Pabpc1, Nfkbia, Rras2, Tnf, Nfkbiz, Pgs1, Dcun1d5, Arl8a, Anxa5, Psmd14, Mmp3, Rbp1, Ngf, Rrp12, Trim30a, Fkbp5, Lpgat1, Plaur, Ugcg,
Cnfn, Trim15, Ptp4a2, Prl2c2, Prkacb, Smox, Mt2, Arf2, Slc4a7, Htra1, Sms-ps, C2cd2l, Clic4, Picalm, Gjb2, Ndrg1, Arpc2, Eif3c

Down-regulated or lower (232):
1700025G04Rik, Mab21l4, 2310033F14Rik, Tmem94, 2900017F05Rik, 4930550C14Rik, Aamdc, Aasdh, Abcd3, Abhd14b, Acadm, Actr1a, Adh1, Adh7, Adrb2, Agrn, Aif1l, Akap17b, Akr1b7, Alad, Aldh4a1, Alkbh7, Ank, Ano9, Antkmt,
Antxr1, Anxa9, Apeh, Arhgef19, Art4, Asb13, Atg5, Atp1b3, Auts2, AW549877, B3gnt8, Fndc10, BC031181, Bcas1, Bcl7a, Brd9, C730026J16, Camta2, Capns2, Castor1, Cbln1, Ccdc181, Ccdc3, Cd82, Cdca7,
Cdk5rap3, Cdo1, Ces1d, Cldn23, Clip4, Cmc1, Cyp24a1, Cyp4a12b, Cyp4f13, Gatd3a, D930048N14Rik, Dcaf4, Dkk3, Dlg3, Dlx3, Dmrta2, Dnlz, Drosha, Efcab6, Efs, Eif2s3y, Elp3, Emp2, Enpp5, Epb41l1,
Ephx1, Erbb2, Evpl, F2r, Fads1, Fam110b, Fam171a2, Fcho1, Fcho2, Fermt3, Foxc1, Foxq1, Gab1, Ganc, Gas6, Gldc, Gm11837, Gmpr, Gng13, Gnptg, Gorasp1, Gpha2, Grb7, Gsto1, Guk1,
H6pd, Hdgfl2, Hibadh, Hint2, Hmgn3, Hr, Hsd17b8, Igfbp5, Il11ra1, Il20rb, Ints4, Iscu, Jmjd8, Kit, Klf3, Klhl17, Krt78, Ldb1, Lgi2, Lmbr1l, Lmntd2, Lpar6, Lpcat4, Lrig1, Lrp12,
Lzts2, Map3k1, Mavs, Mcee, Med12, Mfge8, Mgat3, Mib2, Mien1, Mknk2, Mlst8, Mmp15, Mocs1, Muc20, Pwwp3a, Mxra7, Mycl, Ndufs7, Nek3, Nkiras2, Notch3, Nr1d1, Nrbp2, Nrep, Nsmce1,
Nudt16, Nxn, Oat, Ooep, Ormdl3, Osbpl6, Otx1, Oxct1, Palmd, Papss1, Pcgf1, Pcolce, Pias1, Pid1, Pik3c3, Plcd1, Plekha6, Ppp1r3c, Prkra, Pskh1, Pygb, Rabgef1, Rapgefl1, Rasl11b, Reep4,
Reep5, Rerg, Rfc1, Rnpepl1, Rpa1, Rtl6, Sdr42e1, Sema4a, Septin5, Sesn1, Sgpp1, Sik1, Slc13a2, Slc19a2, Slc46a3, Slc68a1, Smarcd2, Smim11, Smim19, Sorl1, Spata2l, Sphk2, Sphkap, Spop, St3gal5,
St6galnac1, Suds3, Susd4, Syt8, Tbc1d17, Tbcd, Thtpa, Tlr5, Tmem184b, Tmem200b, Tmem254, Tmem64, Tmie, Tox, Trp53inp2, Tst, Ttc7b, Txnip, Uaca, Ube4b, Vegfb, Vmac, Vps54, Vsnl1, Wnt10a,
Wnt2, Wnt3a, Wwc2, Zbtb17, Zbtb8b, Zfp362, Zfp512b
